Organism: Homo sapiens
Source: Harmonizome dataset LINCS L1000 CMAP CRISPR Knockout Consensus Signatures
Set type: gene perturbation
Association: gene-gene associations by differential expression of gene A following perturbation of gene B
Measurement: gene expression by L1000 assay

Increased expression (248):
DNAJA3, AKR1C2, AKR1C1, TNS3, FBLN1, DYNLL1, TXLNA, KANK2, TIMP3, AKR1C3, RXRA, ID1, SLIT2, PMP22, PRDX2, GNA11, MET, TPSAB1, FN1, FABP4, TGM2, FSTL1, PPARG, GAPDH, NOTCH2NLA,
S100A2, FASN, SKIC2, RIN2, CXCL9, AMIGO2, FBLN2, MAGEA3, ADIRF, FAM13A, ADGRF5, PDGFC, COL4A5, CD40, PLCB3, ZMIZ1, MGLL, BTBD3, FGFR1, LAMA5, PPL, DCLK1, CCNL2, HPGD, PAN2,
EDRF1, CLEC3B, IGHMBP2, TRIO, SETD5, NSD2, DNMT1, SMC1A, NEAT1, LAMC1, PLTP, MAEA, AGR2, DAPK1, SIDT2, PTPN13, EML3, STK39, REV3L, NMU, SFTPB, PCGF3, SDC4, PER3, PHACTR2,
AXL, VWF, TENT4A, COLEC12, P4HTM, EPS8, MTCL1, PNISR, PLPP3, ABCG1, FOXF1, KRT17, CAV1, CCL19, ACACA, MFAP4, A2M, TFPI, RBM26, SEPTIN10, CCND1, SLC37A4, NPC1, PILRB, RRAGA,
RNASE1, UBR4, NID1, SFTPC, TJP2, DOCK9, DVL1, DICER1, ABCC1, MCOLN1, ARHGEF12, SFTPA2, C1QA, CROCCP2, TCF4, BAD, PLEKHA5, FGFR3, COL4A2, COL7A1, FAM193A, PLXNA1, HELLS, TACC3, CPB1,
ACSL1, NXN, KIF14, SLCO4A1, FBN2, ACADVL, PLD3, PRDX4, COL6A2, ARHGAP29, OTUD3, MSANTD2, LPAR1, SLC29A1, MTUS1, P4HB, MAGED1, NKTR, MECOM, COL15A1, SIX1, DPT, INSIG1, LSS, CLU,
HIC2, DUSP7, CST3, SMARCC2, TMEM165, HMGN3, SQLE, KANK1, RAPSN, EIF3B, PLXND1, MAOA, NNMT, KIF5B, ADH1B, ATMIN, TNFAIP2, RBPMS, ETS2, CYB5A, RERE, ENPP2, TCIM, NCOR2, CFH,
PAXIP1, PYGL, GATA2, GNAS, C4BPA, KMT5B, SDF4, GAA, TSPAN9, AP3D1, DUSP5, NPIPA1, SMARCA4, PRKCZ, SLC20A1, LPCAT1, CXCL14, NOTCH2, CCP110, TBX3, GNG10, TWIST1, CCL13, SH3BGRL, IRS1,
IRAK1, TBL1X, MRTFB, KLC1, SLC6A8, INTS3, CXCL10, CAV2, PIAS3, SSBP2, NBPF10, RPN2, PKD1, PCDH17, LUC7L3, TNK2, PPP4R1, CENPB, GNE, SETDB1, RACGAP1, G6PD, TNC, LTBP2, KIF18B,
RPS6KA5, RBFOX2, APOLD1, PHC2, HOPX, TMX4, ZZEF1, CD163, MPRIP, SKP2, PNN, RAMP1, AKT1, HOXA10, SOCS3, CRIP2, IGSF3, PLCB1, ADIPOR2, KIAA0232, TSC2, KIF20A, CHN1

Decreased expression (249):
LCN2, PEG3, CEMIP, LTF, CXCL8, PADI2, CXCL12, CRABP1, MAL, PDZK1IP1, ADD3, DOK5, CRYAB, FABP7, LXN, SCGB2A1, S100A8, ANXA1, KLK10, BAMBI, BBOX1, GUCY2C, S100A9, TIMM22, SERPINA3,
TNFAIP3, THBS2, H2AC6, MPO, CALB1, PCSK1N, GPM6B, PRKCQ, SFRP4, YPEL5, SLC5A6, CLTB, OLFM4, TFF1, ASS1, DIRAS3, RGS10, RUBCNL, ISG20, SLC4A4, RGS4, SELL, HTRA1, ALOX5AP, CDH1,
FOLR1, IFITM1, RBM34, AOC1, MAMLD1, PAK1, ABLIM1, CLDN7, CLDN8, PDE4B, PLP1, INHBA, CTSD, RNF167, PUF60, EVI2A, CAST, RARRES1, PLAUR, SH3YL1, SPON1, PITX3, DEPTOR, S100A7, FYB1,
TARBP1, KLF6, LEFTY1, WT1, DAXX, NEBL, CDH3, CEACAM1, PDCD4, NSG1, CDKN1A, SLC2A3, TARP, SCGB1D2, PMP2, ERAP2, NRCAM, DDX11, HSPH1, LGALS4, TCEAL2, HSPD1, ATP6V1D, FCGBP, GABRP,
RCAN1, TNNT1, GPM6A, CEACAM7, GYPC, SLC67A1, TP53I3, CD59, PITPNC1, GAP43, GREB1, IL2RG, SERPINB1, ANKRD13C-DT, TPM4, HDAC9, CCL20, SLC2A5, GPSM3, MMP8, FCN1, CYBA, OLFML3, PPBP, CTSS,
CLNS1A, ACOX2, CXCL5, UBE2L6, DIO1, ZIC1, SRPX2, EIF5A, GCA, FOS, SELENOT, ARL4C, EMX2, MUC2, CDH17, ASRGL1, PLAAT4, GLIPR1, HSPA12A, FAM171A1, GPA33, MGAM, CLIC5, PHACTR1, LINC00623,
GNA13, CFI, OPTN, ZNF277, DHRS9, COX4I1, TREM1, EIF3M, PPP1R16B, PI3, KRT81, KRT23, ITM2C, PNMA2, PKP2, RNF125, AK4, NPM1, MYO5A, ABCG2, FAR2, CLEC11A, PTHLH, CX3CR1, ZFP36L2,
RPP40, TFDP2, CD200, SOX10, ZNF195, ADA, ESRP1, COLEC11, ANK2, TSPAN31, SP100, STK17A, ID4, SERPINB8, CDH2, NUDT4, RASGRP1, VNN1, NUDT9, NOX1, P2RX5, H1-2, ALDH5A1, MAP1LC3B, GDI2,
QRSL1, ATP1B2, RNASE6, PSAP, AZGP1, AK5, COX7A2L, LCK, CD3D, CARHSP1, CCDC6, TRIM22, SIRT5, ZMAT3, CSGALNACT1, NT5E, LMCD1, ABAT, OGFOD1, COBL, TAC1, AZIN1, ETHE1, MICB, DAZAP2,
HSD11B2, CLDN3, PELI1, LRRN3, SH3GL2, FABP1, MGAT4A, MUC16, UGP2, H2BC5, KLK8, LY96, KPNA4, DNAJB1, RNASE2, MEN1, AAMDC, MARCKS, MMP12, CEACAM8, S100A14, RNF144A, MRPS18A, SLC26A3

Set: LRBA
LPS-responsive vesicle trafficking, beach and anchor containing. The protein encoded by this gene is a member of the WDL-BEACH-WD (WBW) gene family. Its expression is induced in B cells and macrophages by bacterial lipopolysaccharides (LPS). The encoded protein associates with protein kinase A and may be involved in leading intracellular vesicles to activated receptor complexes, which aids in the secretion and/or membrane deposition of immune effector molecules. Defects in this gene are associated with the disorder common variable immunodeficiency-8 with autoimmunity. Two transcript variants encoding different isoforms have been found for this gene. [provided by RefSeq, Dec 2012] (NCBI Entrez Gene Database, 987)
Link: https://ncbi.nlm.nih.gov/gene/987
